Gene list: GSK3B_knockdown_158_GSE35351
Species: Homo sapiens
Database: Enrichr library Kinase Perturbations from GEO
Study: GSE35351
Set type: genes differentially expressed after knockdown, knockout, mutation or overexpression of the named gene
Resource: http://www.ncbi.nlm.nih.gov/geo/

Up-regulated or higher (300):
ABCB6, ADAM17, ADNP2, ADPRM, AGA, AGBL4, AKAP13, ALDH1L2, ALDH9A1, AMPD3, APLP2, ARFGAP3, ARHGAP11A, ARPC3, ARSK, ATP13A2, B3GNT5, B3GNT9, B4GALNT3, BBS5, BCKDHA, BCL2L12, BCL7A, BLOC1S2, BLOC1S4,
BORA, BUD13, C17orf75, C3orf38, CBS, CCNA2, CD109, CDCA4, CDK1, CDK17, CDK4, CHEK1, CIART, CLTA, CMAS, CNOT7, COX18, COX7C, CREB3L2, CRY1, CSHL1, CSNK1E, CTBS, CTSLP8, CTTN,
CYB5R1, DAP3, DCK, DDX11, DDX41, DENND5B, DEPDC7, DHX57, DHX9, DNA2, DNAJB5, DPY19L4, DTL, DZIP1, EEF1B2, EEF1D, EIF4EBP1, EME1, ENOPH1, ENTPD7, EPS8L1, ERICH1, EYA2, FAM114A2, FAM3C,
FANCA, FANCI, FAS, FBN2, FBXL12, FBXO5, FHL3, FMNL2, FN3KRP, FRG1, FRMD4A, FRMD5, GABPB1, GABPB1-AS1, GALC, GAPDH, GAS5, GCNT2, GFPT1, GNPDA2, GPN2, GPR137B, GUF1, GUSBP5, H3-3B,
HAS2, HASPIN, HDAC9, HIRIP3, HMGA2, HMGXB4, HNRNPD, HYOU1, IGF2BP1, IL23R, IL4R, IMPACT, INTS4, ITCH, ITPKB, ITPRID2, KCNK15, KCNQ5, KCTD9, KHDRBS1, KLC1, KLHL14, KLHL7, KLHL8, LDHB,
LHFPL2, LIAS, LILRB5, LIMS3, LIN7C, LIN9, LMBR1, LOC100130264, LOC100289230, LOC100505592, LOC100505727, LOC100506860, LOC101928273, LOC284219, LOC401098, LOC644656, LRIG2, LRP4, LRWD1, LYPLA1, MAP2K4, MAP4K2, MAPRE3, MBNL1, MCAM,
MELK, MERTK, METAP1, MIGA1, MIR4458HG, MMP10, MPZL2, MROH1, MRPL3, MRPL45, MRPS27, MTMR2, MYO3A, NAA80, NAP1L5, NAPG, NBPF11, NCAPG2, NCBP2AS2, NDFIP2, NEFL, NETO2, NEURL2, NPHP1, NRBF2,
NSD1, NT5E, NUDCD2, NUP205, NUP62, NVL, OXA1L, P3H4, PABPC3, PAIP1, PALD1, PANK2, PARPBP, PCBP2, PCCA, PCIF1, PDIA4, PDLIM7, PDZD8, PEX1, PHB2, PIM3, PLA2G12A, PLA2G2F, PLEKHF2,
PLTP, PNKP, POGLUT3, POMZP3, POP1, PPCS, PPM1J, PRKRA, PRPSAP2, PTEN, PTP4A1, RAD51AP1, RASAL2, RBCK1, RBM12, RBM8A, RFC3, RHEB, RHOBTB3, RHOH, RIT1, RMND1, RPL14, RPL19, RPL30,
RPL4, RPP25, RPS13, RPS25, RPS5, RRP7A, RTKN2, SAR1A, SARNP, SBF1, SCAF8, SCYL3, SDCCAG8, SELENOH, SELENOT, SEPTIN7P2, SFR1, SH3GL1, SIK1, SIX4, SKA2, SLC16A7, SLC25A13, SLC25A40, SLC37A4,
SLC38A7, SLC4A7, SMARCE1, SMURF2, SNHG6, SNRK, SNRPA, SNU13, SP3, SPTY2D1, SRD5A1, SRP9, SRSF9, SSH2, ST3GAL6, SUV39H2, TATDN3, TBX15, TCAM1P, TCP11L1, TERF2, TESMIN, TEX15, TFR2, THAP7,
THRAP3, THSD4, TMA16, TMPO, TMTC2, TPBG, UBA52, UBALD2, UBE2K, UBQLN1, UQCC6, URB1, VPS53, WDFY2, WRNIP1, XPNPEP1, YEATS4, YKT6, ZNF107, ZNF18, ZNF414, ZNF805, ZNF827, ZNRF1, ZSCAN16-AS1

Down-regulated or lower (300):
USP28, BTG4, MOB2, YARS2, PINK1, PPME1, MAF1, LAS1L, NXT2, CEP19, FNDC10, LRRC56, GET1, TRIM3, GSDMC, SOD1, ANKRD30BP3, TMEM151A, EME2, BSDC1, FGFR1, GNG12, DPP3, DLG3, MUC19,
CYGB, KPNA1, HMGA1P4, TBX19, ABHD4, LALBA, DNAAF9, RAB11FIP3, TCF4, BKGD, FAM120B, HNRNPLL, HOXB9, NCOA4, TDP2, USH1C, SEZ6L, GSG1L, LRCH4, JUND, UCK1, TRIM66, TMPRSS6, P4HTM, S100PBP,
MON1A, MCCC1, PARP4, SLC2A4RG, PSAP, UBR2, HNRNPK, FAM87A, MAP7D1, RAPGEF2, TOB2, AK3, MMAB, ABLIM1, SPATA24, IFNAR1, GDPD5, CAMLG, EEIG1, DYNLL1, CLIC1, UBAP1, VCP, PEX11A, PRR14,
SULT1A2, RUFY1, ESS2, KCTD6, CCDC93, SKP1, CREBL2, IDH3G, TMEM248, TIAL1, HIP1R, SERHL2, PDE4A, FBL, CHD6, APC2, MINPP1, SDHAP1, ANTXR1, CRIP1, MT-CO3, CNPY1, RFTN1, AP2A2, ILK,
CACNA1G-AS1, PRDM6, APLF, CCNQ, L1CAM, SSR2, BRAT1, FBXO7, FAM222A, NAPB, MAP3K12, CHMP2A, ATXN2, NLGN2, ACBD4, LINC00928, MICAL3, SWINGN, GATD1, ZNF816, YWHAB, BTRC, GSK3B, ACTG1, RGS19,
LUC7L, GARRE1, BEST1, NCOA3, LYNX1, ATP6V0A1, TPT1, MFAP1, SPDEF, NDUFB2, CXXC1, CSNK1D, CEP85, SRSF10, SESN1, DCN, RPL28, PPP1R3F, ANKRD27, SIRT2, MXD4, CPNE8, NECAB3, TRAK1, TBCB,
CCDC85C, TUBA1A, DTX2P1-UPK3BP1-PMS2P11, NLRP3, PHF23, FBXL21P, NAXE, SLC30A4, GDI1, RPLP0, MT-CO2, HOXB3, SETMAR, NKRF, TNFSF18, CYP11A1, CD81, CABIN1, NEK11, SEPTIN3, PLPPR3, GNB2, GABARAP, B4GALNT1, GLCE,
DEXI, ZBTB4, SPIN3, NCK2, MID1, SULT1A1, LRRC28, LOC101927623, THAP8, KATNIP, SPECC1L, EIF2AK1, UBE2A, STUB1, BRICD5, MID2, ZSCAN4, MYO5C, ZNF236, PFDN5, NBPF1, SGSM3, ZNF124, ZNF641, RNF24,
DDX31, PLPP7, CCM2L, LRRC20, TMEM80, ADGRB2, SIN3B, PRAF2, MAGED1, HOXA1, FBXW9, TEKT4P2, FAM53C, TSPO, RBM23, LINC00847, FOXN3, PMVK, PFKFB1, CAPZB, TRIM7, SLC25A22, GLA, NDEL1, NUB1,
ZNF48, BANP, XPC, ENTREP1, MGRN1, FAM234A, ARSD, YPEL5, ST20, GSEC, AHCYL1, ALPK3, SDHA, SFTPC, TLE1, PRPF8, IFT172, CFAP65, ARMC7, PTMS, CSH2, PURA, SCAMP2, PLCG1, DMWD,
MGAT5, NAA10, VSTM2L, KIFBP, OCRL, ZNF629, CACFD1, SMYD3, RTL8C, CSF3R, MSANTD2, PTCHD4, CAP1, VWA8, RHBDF2, DGLUCY, LOC101927406, C9orf78, TRPM3, GTF3C1, TTC21B, DNAJC18, LSG1, RUSC2, YTHDF2,
PWWP2A, SNX27, TRIM68, DDX5, ZDHHC8, TBC1D13, LINC01186, MAPK8IP2, TCTN1, SEC24C, SIRT1, GAPT, UNKL, PRRC1, CCT3, TRMO, SGMS1, CAPNS1, PPP1R10, DCTN3, HYDIN2, LIMCH1, SH2B1, MBOAT7, SLC1A4
